Organism: Homo sapiens
Source: Enrichr library LINCS L1000 Chem Pert
Set type: genes differentially expressed after treatment with a drug or compound
Resource: https://clue.io/

Up-regulated or higher (18):
- ABCA4 (ATP binding cassette subfamily A member 4)
- ADH5 (alcohol dehydrogenase 5 (class III), chi polypeptide)
- BIRC2 (baculoviral IAP repeat containing 2)
- C2CD5 (C2 calcium dependent domain containing 5)
- CACNA1G (calcium voltage-gated channel subunit alpha1 G)
- CALY (calcyon neuron specific vesicular protein)
- DKFZP434A062 (uncharacterized LOC26102)
- ERAL1 (Era like 12S mitochondrial rRNA chaperone 1)
- GHR (growth hormone receptor)
- GRN (granulin precursor)
- GTF2H3 (general transcription factor IIH subunit 3)
- GYS1 (glycogen synthase 1)
- IFT122 (intraflagellar transport 122)
- ITFG2 (integrin alpha FG-GAP repeat containing 2)
- KDM5B (lysine demethylase 5B)
- PLS1 (plastin 1)
- SLC27A3 (solute carrier family 27 member 3)
- TLCD3A (TLC domain containing 3A)

Down-regulated or lower (8):
- CLEC1B (C-type lectin domain family 1 member B)
- CIB2 (calcium and integrin binding family member 2)
- ARHGAP25 (Rho GTPase activating protein 25)
- WDR26 (WD repeat domain 26)
- ALDOA (aldolase, fructose-bisphosphate A)
- DNTTIP2 (deoxynucleotidyltransferase terminal interacting protein 2)
- ZSCAN18 (zinc finger and SCAN domain containing 18)
- PLSCR1 (phospholipid scramblase 1)

Gene set: CPC006 A375 6H-uk 356618-10.0
